BRD-A39996500_radicicol_HCC515_24_h_3.33_um
Homo sapiens, Harmonizome dataset LINCS L1000 CMAP Signatures of Differentially Expressed Genes for Small Molecules

Set type: small molecule perturbation
Association: gene-small molecule associations by differential expression of gene following small molecule perturbation
Measurement: gene expression by L1000 assay

Increased expression (121):
- SLIT2 (slit guidance ligand 2)
- TKT (transketolase)
- CLU (clusterin)
- MAP1A (microtubule associated protein 1A)
- CDK19 (cyclin dependent kinase 19)
- DDC (dopa decarboxylase)
- AFF1 (ALF transcription elongation factor 1)
- MAL (mal, T cell differentiation protein (MAL blood group))
- CCNA1 (cyclin A1)
- GATA3 (GATA binding protein 3)
- FTH1 (ferritin heavy chain 1)
- CRELD2 (CRELD disulfide isomerase 2)
- GPX2 (glutathione peroxidase 2)
- NRCAM (neuronal cell adhesion molecule)
- HSP90B1 (heat shock protein 90 beta family member 1)
- S100A8 (S100 calcium binding protein A8)
- RYBP (RING1 and YY1 binding protein)
- 1060P11.3
- SRP19 (signal recognition particle 19)
- FAM171A1 (family with sequence similarity 171 member A1)
- MAOA (monoamine oxidase A)
- EFEMP1 (EGF-like fibulin extracellular matrix protein 1)
- MACIR (macrophage immunometabolism regulator)
- HMOX1 (heme oxygenase 1)
- QPRT (quinolinate phosphoribosyltransferase)
- USP14 (ubiquitin specific peptidase 14)
- KRT13 (keratin 13)
- HSPD1 (heat shock protein family D (Hsp60) member 1)
- FXR1 (FMR1 autosomal homolog 1)
- MYBPC1 (myosin binding protein C1)
- S100P (S100 calcium binding protein P)
- UCHL1 (ubiquitin C-terminal hydrolase L1)
- AHSA1 (activator of HSP90 ATPase activity 1)
- SORD (sorbitol dehydrogenase)
- MYL9 (myosin light chain 9)
- CES1 (carboxylesterase 1)
- CRYAB (crystallin alpha B)
- AZGP1 (alpha-2-glycoprotein 1, zinc-binding)
- BAG3 (BAG cochaperone 3)
- CRABP1 (cellular retinoic acid binding protein 1)
- GPC3 (glypican 3)
- PLCB4 (phospholipase C beta 4)
- NEBL (nebulette)
- NOTCH3 (notch receptor 3)
- ITGBL1 (integrin subunit beta like 1)
- TAGLN (transgelin)
- AUTS2 (activator of transcription and developmental regulator AUTS2)
- SPR (sepiapterin reductase)
- KL (klotho)
- HSPB8 (heat shock protein family B (small) member 8)
- VAV3 (vav guanine nucleotide exchange factor 3)
- CA12 (carbonic anhydrase 12)
- ME1 (malic enzyme 1)
- TIMP3 (TIMP metallopeptidase inhibitor 3)
- AKR1C1 (aldo-keto reductase family 1 member C1)
- MEIS2 (Meis homeobox 2)
- STOM (stomatin)
- SCD (stearoyl-CoA desaturase)
- LPL (lipoprotein lipase)
- ODC1 (ornithine decarboxylase 1)
- P4HA2 (prolyl 4-hydroxylase subunit alpha 2)
- PPBP (pro-platelet basic protein)
- ABAT (4-aminobutyrate aminotransferase)
- ALCAM (activated leukocyte cell adhesion molecule)
- SLC11A2 (solute carrier family 11 member 2)
- AKAP8L (A-kinase anchoring protein 8 like)
- TNNC1 (troponin C1, slow skeletal and cardiac type)
- HEY1 (hes related family bHLH transcription factor with YRPW motif 1)
- UGDH (UDP-glucose 6-dehydrogenase)
- PENK (proenkephalin)
- FKBP14 (FKBP prolyl isomerase 14)
- CA2 (carbonic anhydrase 2)
- PITRM1 (pitrilysin metallopeptidase 1)
- HSPA8 (heat shock protein family A (Hsp70) member 8)
- GPX3 (glutathione peroxidase 3)
- MSMO1 (methylsterol monooxygenase 1)
- ASPN (asporin)
- ASS1 (argininosuccinate synthase 1)
- MFAP5 (microfibril associated protein 5)
- GLUL (glutamate-ammonia ligase)
- ALDH3A1 (aldehyde dehydrogenase 3 family member A1)
- STMN2 (stathmin 2)
- SPP1 (secreted phosphoprotein 1)
- PRELP (proline and arginine rich end leucine rich repeat protein)
- SAT1 (spermidine/spermine N1-acetyltransferase 1)
- PCYOX1 (prenylcysteine oxidase 1)
- CLEC3B (C-type lectin domain family 3 member B)
- RCN1 (reticulocalbin 1)
- COL4A5 (collagen type IV alpha 5 chain)
- AQP1 (aquaporin 1 (Colton blood group))
- HSPH1 (heat shock protein family H (Hsp110) member 1)
- ABHD4 (abhydrolase domain containing 4, N-acyl phospholipase B)
- VWF (von Willebrand factor)
- AKR1C3 (aldo-keto reductase family 1 member C3)
- THBS4 (thrombospondin 4)
- COL5A2 (collagen type V alpha 2 chain)
- TOR1A (torsin family 1 member A)
- HSPA6 (heat shock protein family A (Hsp70) member 6)
- AKR1C2 (aldo-keto reductase family 1 member C2)
- ZNF91 (zinc finger protein 91)
- H2AC6 (H2A clustered histone 6)
- PIR (pirin)
- PIK3R3 (phosphoinositide-3-kinase regulatory subunit 3)
- GCLM (glutamate-cysteine ligase modifier subunit)
- HSPA1A (heat shock protein family A (Hsp70) member 1A)
- PCDH9 (protocadherin 9)
- ANGPT1 (angiopoietin 1)
- KRT4 (keratin 4)
- MMP3 (matrix metallopeptidase 3)
- DNAJB1 (DnaJ heat shock protein family (Hsp40) member B1)
- NKX3-1 (NK3 homeobox 1)
- PTX3 (pentraxin 3)
- AKR1B10 (aldo-keto reductase family 1 member B10)
- CTH (cystathionine gamma-lyase)
- ST13 (ST13 Hsp70 interacting protein)
- NQO1 (NAD(P)H quinone dehydrogenase 1)
- RGS2 (regulator of G protein signaling 2)
- DKK1 (dickkopf Wnt signaling pathway inhibitor 1)
- TFDP2 (transcription factor Dp-2)
- PSAP (prosaposin)
- EPHA3 (EPH receptor A3)

Decreased expression (152):
SPRY4, FEN1, FANCI, ASF1B, CENPU, SERPINB5, IL17RB, CDK14, CKLF, CALML5, TLCD3A, MCM3, PRIM1, ID2, PPP1R14B, RPS6KA1, MCM4, PAQR4, TMEM106C, DNMT1, GSAP, PCSK1, TGFBI, SPON1, DUT,
TNC, PHLDA1, A2M, CAPN1, CDKN1A, RAB31, TK1, LIG1, CHGB, DHFR, ENO2, TACSTD2, CXCL2, USP1, TSPAN12, MELK, PSPH, GATA2, TIAM1, RAD51AP1, UBR7, RBBP8, SYNJ2, INAVA, MYBL2,
BTBD3, ASRGL1, PLCB3, MCUB, CTSE, HELLS, SNAI2, MTHFD1, HSD17B2, PLAT, GINS1, MUC1, DPYD, RFC4, EMP1, PNMA2, IFITM1, ARL4C, CCNE2, AKAP12, EPHB2, SORL1, KCTD12, SMAD7, TM4SF1,
CD302, TCN1, CDC7, JUN, IGFBP7, POLE2, PLPP2, PXMP2, BHLHE40, GINS2, PCNA, TRMT5, ETS2, CDCA4, H1-0, MCM5, LIF, RFC2, CDK2, CELF2, OSBPL10, NPIPB3, DPYSL2, MUC16, TYMS,
DTL, STEAP3, DUSP4, MCM10, EDNRA, WNT5A, RUBCNL, KLF4, CDT1, FXYD3, ANKRD10, TFPI, MYC, CD200, VDR, MCM6, IFITM3, QPCT, CAPN2, ENPP2, KRT17, CD9, HES1, FGFR3, CSTA,
NR2F2, MMP7, SOX9, EFHD2, CDC45, TPSB2, AMIGO2, RRM2, WSB2, MCM2, IER3, CCL2, DUSP6, TRIB2, PRSS3, IFI16, HNMT, FABP5, ZWINT, MARCKSL1, BRCA1, CD24, ELK3, EGR3, SERPINA1,
FXYD6, PFKP
